# CPC014 NEU 24H-BRD-U33728988-10.0

Organism: Homo sapiens
Source: Enrichr library LINCS L1000 Chem Pert
Set type: genes differentially expressed after treatment with a drug or compound
Resource: https://clue.io/

Up-regulated or higher (100):
ADAM28 ADCY2 AGO2 AHCYL2 AKAP13 ALDH3A2 ALDH3B1 ALDH6A1 ALOX5AP AMBN ANAPC5 ANK2 ANXA2P1 AP2S1 AQP1 ARID4B ATP6V1C1 BCKDK BCL10 BCR CASP1 CCND2 CDKN2D CENPE CENPN
CFH CHD1L CLDN7 CLEC10A CNOT8 COL4A1 CRLF2 CTRB2 DCUN1D4 DDX19A DPM2 DTL EI24 EIF4ENIF1 EML3 EPB41L3 EPHB2 FAM234B G3BP1 GAD2 GLP2R GNAT1 HDC HEMK1 HSD17B10
HUS1 IFNA2 IGF2R INPP1 ITGB3 KAT7 KCNK5 KHDC4 KHDRBS3 MIF MIS18A MYO1F NALF2 NPBWR2 NPEPL1 NR0B1 NR0B2 NR2F6 NRG1 ODR4 P4HA2 PMP22 PNKP POLR1HASP PRY
PTK2B RAD50 RARB REEP4 RHPN1-AS1 SLC11A2 SNX13 SOX11 ST3GAL6 STUB1 TBXA2R TGFB3 TGM1 TM4SF1 TMED10 VIPAS39 XPNPEP2 XPO7 ZNF814 ZNF839 ZNF84 ZNF93 ZNRF4 ZP2 ZRSR2

Down-regulated or lower (86):
APOC1 APPBP2 ARHGAP26 ASGR2 ATG4A ATP5MJ BMP1 CASKIN2 CASP3 CCHCR1 CD320 CD36 CDC14B CDC25A CDC6 CDK16 CDS1 CEBPB CFAP410 CHRDL1 CIZ1 CLN3 CLTB CR2 CRYBB2P1
CTNNA1 CYP1A1 DBH DCAF11 DECR2 DNAH17 DNAJC12 DNAJC4 DNPH1 DPY19L2P2 DPYD DSCR4 DTNA EDRF1 EFCAB11 EFNB2 EIF1AX EPAS1 EPHX2 ESRRA FBXO9 FLAD1 GALE GGA2 GNB5
GTF2E2 GYG2 H3C11 HLA-DRA HOOK1 HOXC8 IARS2 IKBKE IMPG1 KHSRP KIFBP KNOP1 KRT12 LILRA6 NAXD NCK1 NIBAN1 NPRL3 NR2E3 NR3C2 PSMC6 PUM2 PVALB PVR RALB
SENP6 SLC25A13 SNCA STAMBP TADA3 TALDO1 TANC2 TBC1D31 TGFBR2 TMEM230 ZMYM2
